Organism: Homo sapiens
Source: Harmonizome dataset LINCS L1000 CMAP Signatures of Differentially Expressed Genes for Small Molecules
Set type: small molecule perturbation
Association: gene-small molecule associations by differential expression of gene following small molecule perturbation
Measurement: gene expression by L1000 assay

Increased expression (55):
- RARRES1 (retinoic acid receptor responder 1)
- 1060P11.3
- CHST15 (carbohydrate sulfotransferase 15)
- AKR1C3 (aldo-keto reductase family 1 member C3)
- PIK3IP1 (phosphoinositide-3-kinase interacting protein 1)
- LBP (lipopolysaccharide binding protein)
- CYP1B1 (cytochrome P450 family 1 subfamily B member 1)
- IL7R (interleukin 7 receptor)
- C1QB (complement C1q B chain)
- ADD3 (adducin 3)
- FAXDC2 (fatty acid hydroxylase domain containing 2)
- SRGN (serglycin)
- DEPP1 (DEPP autophagy regulator 1)
- ORAI3 (ORAI calcium release-activated calcium modulator 3)
- SPOCK1 (SPARC (osteonectin), cwcv and kazal like domains proteoglycan 1)
- RAC2 (Rac family small GTPase 2)
- TGM2 (transglutaminase 2)
- S100A9 (S100 calcium binding protein A9)
- TNFSF10 (TNF superfamily member 10)
- AQP3 (aquaporin 3 (Gill blood group))
- H2AC6 (H2A clustered histone 6)
- PRAME (PRAME nuclear receptor transcriptional regulator)
- ABCG1 (ATP binding cassette subfamily G member 1)
- S100P (S100 calcium binding protein P)
- PXDN (peroxidasin)
- LEPROT (leptin receptor overlapping transcript)
- ACTN1 (actinin alpha 1)
- MTSS1 (MTSS I-BAR domain containing 1)
- LITAF (lipopolysaccharide induced TNF factor)
- TCN1 (transcobalamin 1)
- SPTBN1 (spectrin beta, non-erythrocytic 1)
- IKZF1 (IKAROS family zinc finger 1)
- LAPTM5 (lysosomal protein transmembrane 5)
- DAB2 (DAB adaptor protein 2)
- GAB2 (GRB2 associated binding protein 2)
- AQP9 (aquaporin 9)
- XIST (X inactive specific transcript)
- CD74 (CD74 molecule)
- TFPI (tissue factor pathway inhibitor)
- IFI16 (interferon gamma inducible protein 16)
- DRAM1 (DNA damage regulated autophagy modulator 1)
- SULT1A1 (sulfotransferase family 1A member 1)
- YPEL5 (yippee like 5)
- CD59 (CD59 molecule (CD59 blood group))
- PLPP3 (phospholipid phosphatase 3)
- LYZ (lysozyme)
- FYB1 (FYN binding protein 1)
- LCN2 (lipocalin 2)
- INHBA (inhibin subunit beta A)
- F5 (coagulation factor V)
- GPNMB (glycoprotein nmb)
- FRMD4B (FERM domain containing 4B)
- STAB1 (stabilin 1)
- ABHD4 (abhydrolase domain containing 4, N-acyl phospholipase B)
- LXN (latexin)

Decreased expression (45):
- EGR3 (early growth response 3)
- ACTG2 (actin gamma 2, smooth muscle)
- NR2F1 (nuclear receptor subfamily 2 group F member 1)
- TYRP1 (tyrosinase related protein 1)
- GAL (galanin and GMAP prepropeptide)
- TAGLN (transgelin)
- SRSF7 (serine and arginine rich splicing factor 7)
- CXCL14 (C-X-C motif chemokine ligand 14)
- RBP1 (retinol binding protein 1)
- F3 (coagulation factor III, tissue factor)
- CDC6 (cell division cycle 6)
- GINS1 (GINS complex subunit 1)
- SRM (spermidine synthase)
- BRCA1 (BRCA1 DNA repair associated)
- NPTX1 (neuronal pentraxin 1)
- ADM (adrenomedullin)
- SCGB1D2 (secretoglobin family 1D member 2)
- MAD2L1 (mitotic arrest deficient 2 like 1)
- CDK1 (cyclin dependent kinase 1)
- AURKB (aurora kinase B)
- COL1A2 (collagen type I alpha 2 chain)
- SFRP1 (secreted frizzled related protein 1)
- LUM (lumican)
- ID1 (inhibitor of DNA binding 1)
- NPY (neuropeptide Y)
- CD24 (CD24 molecule)
- POLE2 (DNA polymerase epsilon 2, accessory subunit)
- UCHL1 (ubiquitin C-terminal hydrolase L1)
- GINS2 (GINS complex subunit 2)
- ZWINT (ZW10 interacting kinetochore protein)
- SCGB2A1 (secretoglobin family 2A member 1)
- CADM1 (cell adhesion molecule 1)
- CDC42 (cell division cycle 42)
- TNC (tenascin C)
- AMIGO2 (adhesion molecule with Ig like domain 2)
- CCNA2 (cyclin A2)
- LGALS3 (galectin 3)
- CDC20 (cell division cycle 20)
- TFPI2 (tissue factor pathway inhibitor 2)
- S100A10 (S100 calcium binding protein A10)
- MYCBP (MYC binding protein)
- SUV39H1 (SUV39H1 histone lysine methyltransferase)
- TUBB4B (tubulin beta 4B class IVb)
- COL3A1 (collagen type III alpha 1 chain)
- SPTSSA (serine palmitoyltransferase small subunit A)

Set: BRD-K03449891_foretinib_HEPG2_24_h_3.33_um
